# BB-39-DQ95_0.1uM

Organism: Homo sapiens
Source: Harmonizome dataset NIBR DRUG-seq U2OS MoA Box Gene Expression Profiles
Set type: drug perturbation
Association: gene-drug perturbation associations by differential expression of gene following drug perturbation
Measurement: gene expression by RNA-seq

Dose=0.1uM, 5-methyl-3,6-diphenylisoxazolo[4,5-c]pyridin-4(5H)-one, mgluR7 Antagonists targeting GRM7 (Novartis, 4250909)

Increased expression (5):
- MYL6 (myosin light chain 6)
- MYBPHL (myosin binding protein H like)
- PPDPF (pancreatic progenitor cell differentiation and proliferation factor)
- MRPL52 (mitochondrial ribosomal protein L52)
- RPS16 (ribosomal protein S16)

Decreased expression (4):
ABCB9, HMGB1, RAB24, RNF19B

Link: https://pubchem.ncbi.nlm.nih.gov/compound/4250909
